Set: CEP97
Species: Homo sapiens
Database: Harmonizome dataset CM4AI KOLF21J CRISPRi Gene Perturbation Atlas
Description: centrosomal protein 97kDa.  (NCBI Entrez Gene Database, 79598)
Set type: gene perturbation
Association: gene-gene perturbation associations by differential expression of gene A following perturbation of gene B
Measurement: gene expression by RNA-seq

Increased expression (453):
SLC15A2, ZNF614, GALNT10, PARP9, FOXB1, FES, MYCBPAP, ZNF853, PLAUR, ZFP90, WRAP73, ANGPT1, SCAMP2, LSMEM1, COQ3, NTAN1, HINT2, SH2B2, ARHGEF5, ETFRF1, FABP7, DOC2A, PPP1R1B, GAL3ST1, GZF1,
ZNF688, FRRS1L, EHD1, FBLN2, PLCG2, THAP7, ICAM3, IMPDH1, IQGAP3, ADAMTSL1, PROS1, ACOT2, ZSCAN30, PPP1R13B, MBD6, CHRNB1, PSTPIP2, WDR13, TRIM8, SETD1B, C1QL1, TSPAN17, PLCB2, ITGA4, ZNF516,
H4C4, FAM171A1, ZNF880, ABCA3, H2BC10, ZNF804B, NBPF15, HEXIM2, TRPV1, LFNG, SLC5A10, CNTN3, MKX, ZNF350, DOK1, OLFM3, PCDHGA12, VWA5B1, DGKI, RAMP3, TNFSF12, SNAP25, HECTD4, FBXO6, MOAP1,
RASIP1, BSPRY, OGN, KREMEN1, INTS1, OR6A2, TTLL6, MCOLN2, EEF2KMT, ATP4A, FASTKD3, ATP8B3, IGFBP6, POLRMT, ADH4, CORO7, ZNF446, CRYGS, ZNF157, SDCBP2, LGALS1, ZNF354B, BRMS1L, SYT12, SNPH,
GPSM1, PCDH9, TDRD5, DPYSL4, MYO1A, SULT6B1, GLRA2, F8, LGALS3, HTR3A, CPB2, SLC25A18, PNPLA7, PRRT1, CDX4, PCDHA4, TMEM179, ACTL8, COX7A1, E2F2, SPSB3, DNAI2, DDX47, ZNF175, ESPL1,
KRTDAP, KLF10, ZFP2, PIP5KL1, GPR139, CDK5RAP3, PCDHB15, CCDC13, CCK, CYP11A1, PRR7, KCNAB2, ZNF572, ZNF570, S1PR1, HLA-DRA, HCN4, TOPBP1, ICOSLG, GLYCTK, TRIM38, PRRG4, BBS2, ZBTB16, ZBTB12,
ZNF582, FER1L5, TMEM145, EPS8L1, POPDC1, CXXC4, ZFP57, MCEE, ISG20, ZNF667, ZNF660, ZNF669, CPNE2, TOE1, SLU7, MRPL53, NME6, CDKN2D, RNF43, TMEM198, HID1, DENND3, EIF2B4, KHDRBS1, ZNF780A,
JOSD2, GLIPR1L1, MAPRE3, CARD14, ADAMTS5, MRPL38, SCART1, ADPRH, PI15, ZNF205, ALOX15, C2, KREMEN2, EGFL8, SLC16A7, MOB3C, CCDC183, LMOD3, SLC49A3, PLAAT5, CLDND2, BRME1, TRIM58, CD52, SCAND3,
MROH7, LRRC15, ZNF599, ZNF454, PLLP, TEX55, LIME1, ITPRID1, IL1A, ATOSB, CAMTA2, F2RL1, GRK5, STIMATE, CRYZL2P-SEC16B, AP4B1, SMIM36, RHEBL1, FAAP24, MECOM, C11orf97, CRTAC1, HMGCS1, TAC1, TAC3,
NKX1-2, ZSCAN12, H2BC21, H2BC9, DGCR6, MTARC2, ZNF112, INSL3, KLHL14, PAQR9, DHRS12, SPMIP5, C4orf36, MOB2, IFT70A, TSPAN11, GPR142, SLC60A1, RAB33A, ZNF300, HACL2, DENND2D, TM4SF18, KLHDC1, SPATA18,
NLE1, LYPD5, C19orf85, BCORL1, GCNA, MLXIPL, RWDD2B, ALDH5A1, OCM, NEIL1, IHO1, MORN1, PLD6, DAW1, ADGRD2, CTSO, KLC2, XIRP2, AGAP5, GDPD3, AGER, ZNF276, CD82, TNNC2, TGM6,
AMDHD1, GRIK3, SLC22A5, MGAT4A, MTF1, ANGPTL3, PTPN6, PTPN7, CADM3, RBKS, MYH3, ADGRG6, MYCL, TK2, CIB1, CYP7B1, ANGPTL2, ANGPTL1, MMP11, LOXL3, VIPR2, FOXN4, ATRIP, MADCAM1, CCR10,
WDR53, RHOB, DKK2, ZFP36, CPOX, AHSP, CDCP2, ASPNAT, RARRES1, FLNC, MYOZ1, SGMS2, TRAF1, TRPM4, PLPP2, AS3MT, YJU2, DCAF12L1, MEMO1, C6orf47, P2RX7, NDUFA11, TMEM150B, SQOR, ACP3,
KCNK9, CFAP410, CCDC157, MATN3, GGTA1, COIL, FRZB, UBE2D4, GIPC3, TMEM53, UQCR10, NRBP2, FITM2, SFN, USP30, PIM3, CLPSL2, GPR34, WFDC10B, LAT, TULP1, RAPGEF4, ACTR1B, ZNF71, DNAJC28,
GSAP, BAG1, LPXN, NTS, AKAP19, MRFAP1L2, WHRN, A2M, SLC68A1, PEMT, TEX30, TMEM132A, EGFL7, ZNF224, METTL25B, G0S2, FKBP1A, AGRN, PIK3R1, ELAPOR1, CCDC8, WBP11, PSMD7, UBE2O, AURKA,
ATP8B2, TMEM127, TARBP2, NBPF12, BUB1B-PAK6, PTDSS2, PPARD, BMP7, ESD, CDK18, APRT, PLEKHA7, EEF1A1, TMEM108, NUP93, CALU, SPARC, POLR2F, ILRUN, AP2S1, BTF3L4, GTF3C6, CCT2, RFX3, TXNRD1,
BRD9, EPS15L1, PSMB3, C12orf75, ADSL, MTHFS, MTBP, SCLY, MBOAT7, TMEM134, PPID, METTL22, RPL32, FBXL2, IER2, SPC25, MAPK6, ADIPOR1, TOMM40, MTREX, ADAM22, ROBO2, MRI1, PRADC1, FCHO1,
RNF113A, RRN3, UBAC1, GMEB2, GVQW3, HYI, SAFB2, ZNF277, BLOC1S6, MAGEE1, MAP3K10, R3HCC1, GPR171, LIN52, SEC31B, CYP2J2, BSN, PAOX, BMP6, SIGMAR1, TNFAIP8L2-SCNM1, ERN2, CSNK1G3, MAPK8IP1, QTRT1,
ZNF500, DNAJC14, DOK6

Decreased expression (237):
FN1, POLR2K, PLEC, SCYL2, CLMB, ALDH3A2, PRKX, DGKK, MYO5C, ZC3H7B, CC2D1A, UBE4A, TGFBRAP1, TBC1D7-LOC100130357, FKBP1B, DTNB, GRIPAP1, RGS12, BICRAL, ZFYVE26, EPHA6, DHX40, REXO4, TNFRSF10C, MBD1,
SZT2, ANKRD9, SLC4A11, PIK3AP1, SPRTN, CLK4, ZNF385A, PRKCA, IRF6, KEL, TANK, CCDC28B, NEK6, RBFA, FLCN, DENND6A, PITRM1, ARK2N, JRKL, LRRC37B, RPS6KA3, NUDT6, TNFRSF8, FMN1, ASPN,
TSHZ3, GALR1, ENKD1, AGPAT2, VPS37C, APLP1, ARFGAP1, GOLGA1, SDC3, P3H3, DCHS1, ST14, CAT, EPHA7, TK1, NFASC, PTPA, MXRA7, EGR1, CWF19L1, AEBP1, DOK3, NIT1, FCHSD2, MIDEAS,
HROB, C19orf12, EBP, ZNF830, NDEL1, CDC42EP4, SRPRA, SLC4A5, POC1A, CARS2, XRN1, SNTA1, MSH6, NUCB1, ANKRD30BL, GABRB1, RSPRY1, RBM42, POP4, GPR137, THBS3, HSD11B1L, P2RY12, MPHOSPH6, MAGT1,
GRSF1, DENND2B, TUT7, BTBD3, EXO1, ERBB3, SIN3B, ALDH18A1, PHKA2, ASB1, SORCS1, NDUFC1, PDZD2, TAX1BP1, RNF217, AP2A2, SCHIP1, SLC45A4, RNF40, SLC35F5, NAPEPLD, VCAN, CAMK4, SCN9A, MT1G,
PLEKHG3, H4C8, PRKAG2, RASL10B, CEP290, LNX2, NNAT, EGFR, SLX4, SIRT3, KIAA1549L, PIP4K2C, PTCD1, HIF3A, CHD2, LANCL1, PLEKHF2, CNBP, RHOBTB3, EPHA1, KALRN, ANKLE2, ZMYM3, PTDSS1, CCDC117,
FAM217B, AK5, LAYN, GPR161, CFAP36, CEP44, SUOX, ZNF135, CLPB, PDPK1, GRK6, DUS4L, IFNGR1, KCNN1, SDR39U1, ADA2, ATG9A, MTHFR, ASF1B, ELK4, TMC6, PLCB3, DONSON, CPLX2, ABCA1,
ZNF419, SHISAL2B, UBXN7, RBBP8, ZNF267, PACS2, BRIP1, SLC2A1, MIA3, ZC3H7A, RBM27, CHIC2, COQ5, LOC122455342, NAT10, BMAL2, MTPAP, ABAT, TTC23, FHOD1, PLGRKT, NIF3L1, ZNRD2, ATP6V1D, ALDH2,
PPP2R5A, AARS2, FBXL18, PCGF2, EPHB2, NEK3, CDKN1B, CSNK1A1, IWS1, TPD52L2, NOL9, ZNF326, FARP1, GSPT1, FIG4, SLC30A9, NFAT5, DLGAP2, GALNT1, STX16, IPO9, YWHAE, TNK2, SIRAL2, EDEM2,
SPAG5, ITGA7, SLC27A5, DOK5, MAP3K12, FEM1C, BSDC1, SLC39A8, KLF12, EXOSC6, SLC2A3, DYNC2H1
